Organism: Homo sapiens
Source: CM4AI KOLF21J CRISPRi Gene Perturbation Atlas, Harmonizome

Up-regulated genes (264):
ABHD15, ABHD18, ABI3BP, ABTB1, ACP3, ACY3, ADAP1, ADGRE3, AJM1, AKR1C1, ALG10, ANGPTL3, ANGPTL8, APCDD1, APOO, ARMC12, ARRDC2, ARSI, ASCL5, ASGR2, ASMT, ATOH7, ATXN7L3B, AZGP1, B3GNT9,
BAAT, BAG3, BANP, BCL2A1, BLMH, BMP5, BTG4, C10orf53, C1orf141, C1QTNF3, CA5A, CABCOCO1, CACNG2, CCN5, CCNO, CD69, CDH6, CFAP276, CFAP299, CFAP99, CHPF2, CIMIP2C, CIPC, CLCN1, CLDN2,
CLIC5, CLPX, COL17A1, CORO6, COX7A1, CPA2, CSGALNACT1, CSTL1, CYP1A1, DES, DNAJC22, DNAJC5G, DSG1, DUSP13B, DUSP9, DYNLT4, EIF3F, EOLA2, EPB41L5, EPHB1, ERICH6, F2, FAM161B, FAM167B, FAM221B,
FAM3D, FBXO28, FCGR2A, FDXACB1, FGF17, FNDC9, FRK, FRMD5, GALNT15, GDF6, GDNF, GDPD3, GDPD4, GET4, GGNBP2, GHITM, GOLGA6C, GPR55, GRIK4, GSAP, GTF2H3, H2AC1, H2AC13, H2BC13, HAPSTR2,
HCRTR1, HES5, HIGD2A, HNF1B, HPGDS, HSF1, HTR4, ICAM2, IGSF22, IKBIP, IL12A, IL12RB1, IL36R, IL4I1, ING3, IRAG2, ITGB7, ITIH4, KAZALD1, KCNC3, KCNMB1, KCTD1, KRTAP5-2, KRTAP5-8, LCP1,
LDHAL6A, LGR5, LHX2, LINC02798, LMOD3, LOC102724877, LOC124903317, LOC124906010, LRRC24, LRRIQ3, LRRTM4, LTBP2, MAGEC3, MAN1A2, MB, MCCC2, METAP2, MIA2, MPV17L2, MRPL42, MRPS12, MRPS18C, MYL7, MYO9A, MYOT,
NBPF12, NCAPH, NDUFB3, NEMP1, NME1, NOVA2, NPAP1, NPAS3, NT5C1A, NT5DC4, NTN5, OLIG1, OPRK1, OR10AG1, OR2A7, OR2AJ1, OR51I2, OR52K1, OR56A3, OSGIN1, PAPOLB, PCBP3, PCDHA3, PCDHA7, PCDHB12,
PCDHGA9, PCDHGB6, PDE7B, PDILT, PENK, PGLYRP2, PHACTR4, PHAX, PIWIL1, PKD1L1, PKD2L1, PLXNA4, PNMA6F, PPP2CB, PRDM12, PROC, PRSS50, PSCA, PTGER2, PTGER4, RAMP3, RBPMS, RGPD4, RNF183, RPL36AL,
RPS17, RTL9, SCG2, SDSL, SELENOO, SHCBP1L, SIAH3, SIGLEC11, SIGLEC15, SKOR2, SLC20A1, SLC2A2, SLC30A2, SLC38A3, SLC4A9, SLC6A12, SMAD7, SMIM38, SPATA31G1, SPINK14, SPINK4, SPRY2, SRGN, STK3, STYXL2,
SUB1, SYDE1, TAL2, TAS2R10, TAS2R13, TBC1D28, TBC1D3L, TCTN2, TEX29, TEX53, TFEC, TFIP11, TGM6, TLR7, TMEM100, TMEM139, TMEM40, TMIGD3, TMPRSS13, TMPRSS4, TNS4, TRAF2, TTLL13, TTLL2, TUBA4B,
TUBB8, UPK3BL2, VMO1, VOPP1, WDR89, WNT4, WNT6, ZAP70, ZEB2, ZIC5, ZNF436, ZNF512B, ZNF705A, ZSCAN30

Silenced gene: KDELR2
